# ASPRV1

Organism: Homo sapiens
Source: Harmonizome dataset CM4AI KOLF21J CRISPRi Gene Perturbation Atlas
Set type: gene perturbation
Association: gene-gene perturbation associations by differential expression of gene A following perturbation of gene B
Measurement: gene expression by RNA-seq

aspartic peptidase, retroviral-like 1.  (NCBI Entrez Gene Database, 151516)

Increased expression (265):
DPF3, SCN2B, CX3CL1, UGT1A9, PCDHB9, HGF, GPR151, SERPINE3, PEAR1, LRRC14B, C8orf48, GJB4, LMO1, LIPH, PI15, FAM3D, NRN1, LTC4S, HLF, ELF5, COL20A1, STKLD1, SOX1, MYO7A, SLC5A7,
AP5S1, GPR55, KCNJ9, ARHGAP30, HSD3B7, RLN1, CRIP2, C8orf74, LRRIQ4, CRYGB, TAS2R13, CAPS, LPGAT1, SULT6B1, OVCH1, TCEAL1, GYS2, CPB2, KHDC3L, MEI1, MSC, FCRL5, SLC23A3, C11orf86, SLC9C2,
C11orf87, NRROS, RAPSN, MGARP, ARRDC5, MOGAT3, CSNK2A3, HHEX, LOC124900192, TMOD4, KY, RAG2, OPRM1, RIPK4, MGAM, CXCL13, ACER1, FMO1, GSG1L, APOBEC3G, ANO3, GIPC3, CCN5, CATSPERQ, SPMAP2L,
EXOC1L, ADAMTSL4-AS2, SPMIP8, SPAAR, H2BW2, GARIN1A, SPACDR, CCDC187, NTMT2, MINAR2, LMNTD2, TMPRSS7, TMEM190, NPIPB9, OR4F5, ARHGAP9, FAM43B, AMBP, TNFRSF18, STAR, LTBP2, TMIE, PRB3, PCDHA6, OR2A1,
TLR9, AWAT1, WNT16, RASD2, IMPG1, ARMCX5-GPRASP2, PARVG, C7orf57, UTS2, BARX1, S100G, ESR1, ARHGEF38, ZAN, PVRIG, CIDEA, KLHL41, ERICH6B, GOLGA6C, SLC6A17, HKDC1, C16orf78, CDH15, FIBIN, DRD4,
TMEM130, VWA3B, TIGD3, RTBDN, ONECUT3, STAB1, PCDHGB2, NACA2, CCDC152, KCNK2, TSNAXIP1, CLIC5, LCNL1, GPR12, HSPA1L, ISL2, LIME1, CCDC73, TYMP, CD27, INSL3, TSPAN12, NAT1, ABLIM3, GPR146,
MEIS1, ABI3, CXorf58, GALNTL5, SCD5, PNLIP, CNGB3, SIAH3, DCDC2B, ANTXRL, ITGB7, TF, ZC3H12D, ZNF750, DMRT1, CRHBP, VAV1, CFP, GPR50, TICAM1, DNAH6, ANKRD33, TRAF3IP3, SHBG, POU5F2,
SDSL, NUTM2B, PSORS1C1, PSORS1C2, CHAD, GABRG1, TMPRSS13, TMEM86B, C19orf84, PRG2, TMIGD3, PANO1, GCM2, CD177, PCDHGA12, IER5L, NPR3, SPDYE16, LTV1, SGSH, IDNK, LCAT, FBXO38, WDR91, POMT2,
NME7, TLR3, EIF3J, ZPBP, CINP, RDH10, ZNF664, COPS8, H3C4, DNAI2, MAP1A, CPN1, VWA5B1, PPARG, OXSM, ADAMTS15, NPY5R, COL15A1, MTHFS, FUT4, TUBB3, SPINK13, APP, PRPF6, ATG101,
RPL8, CPNE4, CEP170, HMGCS1, RPSA, THNSL2, KCNK13, GRB14, C14orf93, LTBP4, LSM7, FAM110C, ARHGEF1, SIAE, PKD1, TMEM258, CDC34, SPIB, NDUFA5, EIF2AK1, TXLNA, BABAM1, MESD, CPAP, AGAP3,
ZC3H18, RNF25, AGBL5, ZNF599, ELOVL4, TSLIG3A, BMAL2, RHOT1, TTC1, TRIQK, SETD6, UROD, RWDD1, MMD, WHAMM

Decreased expression (99):
DOC2B PIDD1 ZC3HAV1L ATP2B2 SLC41A2 ZNF563 RBP5 NFXL1 IGSF6 SLC25A21 FRS3 TNFAIP3 AMY2B PHF21B EBF4 BCAS1 ABCD1 GRM2 TMEM100 SHISA3 ZNF404 F10 DDX60 ADAP2 H1-6
UQCRHL VSTM5 CFAP44 CACNA1G EMILIN1 MUC16 ANKFN1 TSLP COL6A6 GABRR2 BAALC TMT1B MLH3 ITPRIPL2 MBTPS2 POLR2L ADAMTS13 MYOCD HDGFL3 AGBL3 KCNE5 STYK1 LPXN ARMCX6 DCAF8
FLAD1 BTBD6 CLDN19 CEMIP2 ZNF555 PAPPA2 HCN2 ATP6AP1 ZNF185 CCNA2 ZKSCAN3 CDK5R1 ZNF383 ZNF254 MERTK ZNF177 INMT SERTAD1 RAB42 ATXN7L3B ZNF343 KLHL26 MKX TRABD2A KLHL14
POLR3A TONSL XRRA1 H4C8 GOPC PGAP3 PRKAG1 ADCK2 PARL ZNF451 COMMD5 NDC80 UNC13D MDH1B GOLIM4 ZNF334 BMPR2 RPS6KB2 NLGN1 PEX19 ISM1 HACL2 PRRG4 SENP1
